Organism: Homo sapiens
Source: Enrichr library Diabetes Perturbations GEO 2022
Set type: genes differentially expressed in disease samples or models against controls
Resource: https://appyters.maayanlab.cloud/#/Gene_Expression_T2D_Signatures

Up-regulated or higher (184):
A1CF AARD ABCA1 ADGB ADGRF5 AHCY ALCAM ANO6 ANPEP AP1S2 APOE ARHGAP36 ARHGAP5 ARHGEF9 ARL4D ASIC2 ATP2B4 B4GALT6 BAMBI BASP1 BTG1 CACNA1C CALB1 CCNT2 CD79A
CELA2A CHIC1 CHORDC1 CIB3 CNN3 CNOT8 CNTFR CNTNAP2 CPA2 CPB1 CRY2 CRYBA2 CSMD2 DAPL1 DCN DDIT4 DEFB1 DOCK6 DOCK9 DPP10 DUSP1 ERRFI1 ETV1 FBP1 FGD6
FKBP5 FMN2 FNIP2 FOXO1 FOXP1 FPGT FRAS1 FRYL GAD1 GEM GLUL GPC4 GPD2 GPRASP2 GRIA2 GRIA3 GSTM1 GSTM3 GTF3C2 HAPLN1 HDAC6 HGF HMGCR HMGN3 HPSE
HSP90AA1 HSPH1 IGFBP3 IL1R1 INSRR IP6K2 JADE3 KALRN KCNH5 KIF13B KLF12 KLHL24 KMT2A KRT86 LANCL3 LIX1L LPIN1 LPL LYVE1 MAN2A1 MAPK15 MARCKS MGP MLXIPL NDST4
NECAB2 NFIL3 NFKBIZ NNAT NOCT NPTX1 NR1D1 NR4A1 NRCAM NREP NRXN1 NUDT4 P2RY1 PAPPA2 PCDH15 PCDH9 PCSK1N PDK4 PDS5B PEG3 PER1 PEX11A PHC3 PIGA PIP5K1C
PNLIP POFUT4 PPP1R17 PPP4R4 PRDM1 PTPN13 PTPRD PTPRT RASD1 RASGRF2 RBM25 RBM4B RELN RFX6 RGS11 RGS16 RGS2 RNF141 SAMTOR SAXO6 SERPING1 SERPINI2 SFRP5 SIX4 SLC24A2
SLC25A32 SLC29A4 SLC38A4 SLC38A5 SLC43A3 SLC4A7 SLC7A2 SOX4 SPHKAP SPOCK1 ST3GAL1 ST8SIA1 STIP1 SYTL5 TAT THRA TIMP3 TIPARP TM4SF4 TMEM229B TMOD1 TMTC3 TNR TOX TRDN
TRIM9 UPP2 USP51 VSNL1 VWDE WNK3 ZBTB16 ZCCHC2 ZDBF2

Down-regulated or lower (202):
SH3GL2, NUPR1, BMP1, DLGAP5, EHHADH, TCF19, CENPH, STMN1, TPX2, ERN1, APOBEC1, AQP4, WIPI1, SRBD1, FOXM1, ALDH9A1, ENPP2, MYO3A, SLC40A1, DNMT3B, TPH2, MATN2, PBK, FMO2, LRRTM2,
GGACT, MCM2, ABRACL, PRLR, CSPG5, POLE, SCN9A, OVOL2, GNB1L, KNTC1, GATM, SOCS2, ITGA6, ESYT1, SLC6A8, TPH1, ACSS2, OGDHL, MANEA, CDH7, CLDN8, HCN1, RNF150, CHAF1B, TTYH1,
TSPAN14, CRADD, DHCR7, NEIL3, SFTPD, MCM6, ISG20, DNAH8, ITGA4, IGFBP5, CHEK1, TMEM255A, MYC, EDEM2, B3GALT5, SUGCT, FKBP11, LRRC8C, SYNPR, SMC2, TOP2A, ASPM, KIF23, IL1RAP, PENK,
STK32B, ASF1B, RBMX2, HMMR, NEB, PALLD, MCM5, CASP3, ARHGAP11A, ID4, RNF182, KIF20B, FMO4, PROK1, RACGAP1, FIGNL1, ANLN, CDK1, EZR, CCNB1, HSBP1, FADS1, AMIGO3, MCTP1, SLC17A9,
PRC1, SYCE2, ATAD2, KIF20A, BUB1, DISP2, C1QA, RAD51, SLC16A9, PAMR1, UHRF1, CRISPLD2, NUF2, EDEM1, PLP2, SERPINI1, MSLN, GABBR2, LACTBL1, CHMP7, B3GALT1, GCSH, LONRF3, KIF11, CNTN3,
NUCB2, CENPF, ECT2, ZNRF2, LSM6, ENOX1, MKI67, GAS2, IGFALS, ZDHHC22, PLK1, GADD45G, NEK2, MAD2L1, CCNA2, MELK, SLC50A1, EXO5, GNAI1, SLC26A3, IKZF4, CISH, TXNRD2, PCNA, HELLS,
SEMA4A, PDE7B, SAE1, PYCR1, KCNK10, PRKD1, SPAG5, NCAPG2, DTL, ERGIC2, CHGB, BHLHA15, IVD, GCDH, TNFRSF11B, RASGRP1, RCBTB2, ITK, SLC2A13, FEN1, PSD4, CDKN2C, ALDH1L2, GPR119, FGL2,
CENPM, RRM2, FFAR2, KNSTRN, HOPX, ATP8A1, AMIGO2, PECR, BUB1B, DCK, DERL3, LRRC55, B3GALNT1, ACVR1C, TEX30, RAB3D, EPS15, IL13RA1, HAPLN4, CMTM6, FMO1, MCM3, JUN, SERINC5, GADD45A,
PSTPIP2, CD96

Set: GSE59143 Pregnant Mm Chip Islets
Study: GSE59143
